Organism: Homo sapiens
Source: Enrichr library LINCS L1000 Chem Pert
Set type: genes differentially expressed after treatment with a drug or compound
Resource: https://clue.io/

Up-regulated or higher (38):
- PRAMEF11 (PRAME family member 11)
- NRXN2 (neurexin 2)
- UCP3 (uncoupling protein 3)
- COX7C (cytochrome c oxidase subunit 7C)
- C2orf68 (chromosome 2 open reading frame 68)
- HSPA1L (heat shock protein family A (Hsp70) member 1 like)
- CDH6 (cadherin 6)
- KHDRBS3 (KH RNA binding domain containing, signal transduction associated 3)
- KAT7 (lysine acetyltransferase 7)
- IFI44L (interferon induced protein 44 like)
- PRY (PTPN13 like Y-linked)
- BCLAF1 (BCL2 associated transcription factor 1)
- IQGAP1 (IQ motif containing GTPase activating protein 1)
- PLXNB2 (plexin B2)
- PTMA (prothymosin alpha)
- NPY (neuropeptide Y)
- CBLB (Cbl proto-oncogene B)
- NOP14-AS1 (NOP14 antisense RNA 1)
- SCRN1 (secernin 1)
- NFIB (nuclear factor I B)
- ACBD3 (acyl-CoA binding domain containing 3)
- LIMK2 (LIM domain kinase 2)
- CLEC1B (C-type lectin domain family 1 member B)
- RIPOR1 (RHO family interacting cell polarization regulator 1)
- DICER1 (dicer 1, ribonuclease III)
- EPS8L2 (EPS8 signaling adaptor L2)
- ACTB (actin beta)
- TAF1D (TATA-box binding protein associated factor, RNA polymerase I subunit D)
- CHERP (calcium homeostasis endoplasmic reticulum protein)
- CDH4 (cadherin 4)
- ATXN1 (ataxin 1)
- DECR2 (2,4-dienoyl-CoA reductase 2)
- ITSN1 (intersectin 1)
- CASQ2 (calsequestrin 2)
- BBIP1 (BBSome interacting protein 1)
- TBX10 (T-box transcription factor 10)
- C2CD2L (C2CD2 like)
- CGA (glycoprotein hormones, alpha polypeptide)

Down-regulated or lower (135):
- CA4 (carbonic anhydrase 4)
- ATP9A (ATPase phospholipid transporting 9A)
- ASGR2 (asialoglycoprotein receptor 2)
- APOC4 (apolipoprotein C4)
- METRN (meteorin, glial cell differentiation regulator)
- HEG1 (heart development protein with EGF like domains 1)
- CASKIN2 (CASK interacting protein 2)
- ATXN7L1 (ataxin 7 like 1)
- FOXC2 (forkhead box C2)
- ABCD2 (ATP binding cassette subfamily D member 2)
- CCL5 (C-C motif chemokine ligand 5)
- ASIC2 (acid sensing ion channel subunit 2)
- DOK5 (docking protein 5)
- ADCYAP1 (adenylate cyclase activating polypeptide 1)
- HCN2 (hyperpolarization activated cyclic nucleotide gated potassium and sodium channel 2)
- ELAC1 (elaC ribonuclease Z 1)
- ARID5B (AT-rich interaction domain 5B)
- CFH (complement factor H)
- ERVMER34-1 (endogenous retrovirus group MER34 member 1, envelope)
- SH3BP5 (SH3 domain binding protein 5)
- CYP27B1 (cytochrome P450 family 27 subfamily B member 1)
- ATP2C1 (ATPase secretory pathway Ca2+ transporting 1)
- AMDHD2 (amidohydrolase domain containing 2)
- HGD (homogentisate 1,2-dioxygenase)
- BET1 (Bet1 golgi vesicular membrane trafficking protein)
- KHDC4 (KH domain containing 4, pre-mRNA splicing factor)
- ANXA5 (annexin A5)
- RAC2 (Rac family small GTPase 2)
- INAVA (innate immunity activator)
- NPEPL1 (aminopeptidase like 1)
- TIMP2 (TIMP metallopeptidase inhibitor 2)
- BAD (BCL2 associated agonist of cell death)
- CYLD (CYLD lysine 63 deubiquitinase)
- DNAJA3 (DnaJ heat shock protein family (Hsp40) member A3)
- KAT6A (lysine acetyltransferase 6A)
- ATRX (ATRX chromatin remodeler)
- PARP1 (poly(ADP-ribose) polymerase 1)
- COIL (coilin)
- SPAG7 (sperm associated antigen 7)
- EED (embryonic ectoderm development)
- KLHL21 (kelch like family member 21)
- ARPC2 (actin related protein 2/3 complex subunit 2)
- PLSCR2 (phospholipid scramblase 2)
- FGA (fibrinogen alpha chain)
- ICAM1 (intercellular adhesion molecule 1)
- CLDN7 (claudin 7)
- BFSP1 (beaded filament structural protein 1)
- CCN2 (cellular communication network factor 2)
- KIF14 (kinesin family member 14)
- SLC38A7 (solute carrier family 38 member 7)
- ASH1L (ASH1 like histone lysine methyltransferase)
- SMNDC1 (survival motor neuron domain containing 1)
- CARMIL1 (capping protein regulator and myosin 1 linker 1)
- RXYLT1 (ribitol xylosyltransferase 1)
- PHKB (phosphorylase kinase regulatory subunit beta)
- NUP93 (nucleoporin 93)
- PCM1 (pericentriolar material 1)
- OXA1L (OXA1L mitochondrial inner membrane insertase)
- ABCA6 (ATP binding cassette subfamily A member 6)
- DPM2 (dolichyl-phosphate mannosyltransferase subunit 2, regulatory)
- FAM149B1 (family with sequence similarity 149 member B1)
- ARSD (arylsulfatase D)
- STAT5B (signal transducer and activator of transcription 5B)
- HDAC6 (histone deacetylase 6)
- B3GALT1 (beta-1,3-galactosyltransferase 1)
- AURKA (aurora kinase A)
- EDA (ectodysplasin A)
- DVL2 (dishevelled segment polarity protein 2)
- P4HTM (prolyl 4-hydroxylase, transmembrane)
- GLP2R (glucagon like peptide 2 receptor)
- SLC22A1 (solute carrier family 22 member 1)
- JPT2 (Jupiter microtubule associated homolog 2)
- FASN (fatty acid synthase)
- PSMC6 (proteasome 26S subunit, ATPase 6)
- ATP6AP2 (ATPase H+ transporting accessory protein 2)
- NRL (neural retina leucine zipper)
- COL9A2 (collagen type IX alpha 2 chain)
- CYP3A5 (cytochrome P450 family 3 subfamily A member 5)
- BNIP3L (BCL2 interacting protein 3 like)
- GLUL (glutamate-ammonia ligase)
- GJB1 (gap junction protein beta 1)
- SLC25A14 (solute carrier family 25 member 14)
- ATG9A (autophagy related 9A)
- ECD (ecdysoneless cell cycle regulator)
- CNOT4 (CCR4-NOT transcription complex subunit 4)
- SLC38A6 (solute carrier family 38 member 6)
- ANXA11 (annexin A11)
- ATP5F1C (ATP synthase F1 subunit gamma)
- FTCD (formimidoyltransferase cyclodeaminase)
- FOXO1 (forkhead box O1)
- EIF4E2 (eukaryotic translation initiation factor 4E family member 2)
- CALML5 (calmodulin like 5)
- EIF4A1 (eukaryotic translation initiation factor 4A1)
- AP1S1 (adaptor related protein complex 1 subunit sigma 1)
- JMJD6 (jumonji domain containing 6, arginine demethylase and lysine hydroxylase)
- ARHGAP35 (Rho GTPase activating protein 35)
- BHLHE40 (basic helix-loop-helix family member e40)
- FDFT1 (farnesyl-diphosphate farnesyltransferase 1)
- HAND2 (heart and neural crest derivatives expressed 2)
- CSTB (cystatin B)
- AUH (AU RNA binding methylglutaconyl-CoA hydratase)
- CTRL (chymotrypsin like)
- EIF4EBP2 (eukaryotic translation initiation factor 4E binding protein 2)
- APOO (apolipoprotein O)
- RHOV (ras homolog family member V)
- RAB3GAP1 (RAB3 GTPase activating protein catalytic subunit 1)
- LIPA (lipase A, lysosomal acid type)
- ABCF1 (ATP binding cassette subfamily F member 1)
- CEP85 (centrosomal protein 85)
- PSME2 (proteasome activator subunit 2)
- ADH5 (alcohol dehydrogenase 5 (class III), chi polypeptide)
- PSMD2 (proteasome 26S subunit ubiquitin receptor, non-ATPase 2)
- AMACR (alpha-methylacyl-CoA racemase)
- DMXL2 (Dmx like 2)
- PFKL (phosphofructokinase, liver type)
- PLXNA1 (plexin A1)
- AQP1 (aquaporin 1 (Colton blood group))
- SLC30A10 (solute carrier family 30 member 10)
- SERPINB3 (serpin family B member 3)
- MELK (maternal embryonic leucine zipper kinase)
- CREB3L1 (cAMP responsive element binding protein 3 like 1)
- DUSP10 (dual specificity phosphatase 10)
- ADCY10 (adenylate cyclase 10)
- CROCC (ciliary rootlet coiled-coil, rootletin)
- FKBP4 (FKBP prolyl isomerase 4)
- GAS2 (growth arrest specific 2)
- CASP3 (caspase 3)
- EXOC3 (exocyst complex component 3)
- TSR3 (TSR3 ribosome maturation factor)
- BRCA2 (BRCA2 DNA repair associated)
- CD86 (CD86 molecule)
- ASMT (acetylserotonin O-methyltransferase)
- TCERG1 (transcription elongation regulator 1)
- GOSR1 (golgi SNAP receptor complex member 1)
- DDIT4 (DNA damage inducible transcript 4)

Gene list: CPC013 HCC515 6H-BRD-K87909389-10.0
